Organism: Homo sapiens
Source: Harmonizome dataset Tahoe Therapeutics Tahoe 100M Perturbation Atlas
Set type: drug perturbation
Association: gene-drug perturbation associations by differential expression of gene following drug perturbation
Measurement: gene expression by RNA-seq

Increased expression (100):
MEST, PEG10, PABPC1, HSP90AB1, CALR, EEF2, ZNF292, VCL, RNF145, NPM1, HIF1A, ITGAV, MEOX2, SFTPA2, HSP90B1, ANKRD17, PDIA3, MKI67, ENAH, KMT2C, RPS2, YWHAE, CAPRIN1, MATR3, ENO1,
HNRNPU, PCM1, GOLGA4, BTBD3, EYA1, SNX3, RPL3, RBM39, PIAS1, SMARCA1, CSDE1, EEF1A1, PRRC2C, EIF3A, OGA, ZFP36L1, SRRM2, TMSB4X, SEPTIN11, PSMD14, SET, GMPS, DHX15, MED13L, UTRN,
HNRNPDL, RSBN1L, SOS1, PPP2R2A, TRA2A, TM9SF3, FTH1, CENPF, SRRM1, HNRNPR, LSM14A, KLHDC10, P4HB, PELI1, EXT1, ID2, TXNRD1, EIF4G2, KMT2A, RAD21, SEC31A, HACD3, CKAP5, YBX1, ARHGAP21,
B2M, HUWE1, BUB3, TNPO1, SETD2, GTF2I, FGFR2, PHC3, SGCE, YWHAZ, CEP350, SF3B2, PRKDC, TPK1, PAPOLA, PTMA, SEPTIN2, TLK1, RAD23B, R3HDM1, ARID1A, SON, BOC, PRPF8, MIER1

Decreased expression (100):
PRKG1, IMMP2L, CADM2, TEAD1, HMGA2, LINGO2, GBE1, MYOF, TRIO, PDE4D, IGF2R, RPS24, EXOC4, CTBP2, SLC38A2, HSP90AA1, IER3, ZMIZ1, DENND5A, AGAP1, ARID1B, DMXL1, RPL28, ANO6, ZEB1,
REV3L, MEIS2, ZFAND3, FBXO11, LCORL, SUPT3H, NBEA, B3GALT1, HNRNPA2B1, GPC6, VIM, RAB7A, KDM4C, CLIP2, TBL1XR1, SMYD3, DENND1A, INTS6, TMSB10, RPLP1, FNDC3B, MSRB3, TRIM9, FLNB, RSU1,
HBP1, ZCCHC7, WSB1, DIAPH2, BRAF, FRMD6, NCOR2, JAM3, SENP6, ERC1, ATP8A1, ANK2, RPLP2, CMIP, PARD3, GMDS, PRKCE, RAI1, AGO2, TPT1, EVL, DENND5B, HSPA5, HERC4, ATXN2,
JMJD1C, TPST1, RPL35A, RFX2, ZFHX3, NHSL1, CRIM1, ASAP1, TTC28, LRRC23, DYRK1A, TRPM7, KANK1, LPP, RSRC1, RERE, MSI2, FBXO33, MAML2, AOPEP, TSC22D2, PBRM1, HMGB1, AHI1, EZH2

Set: Omeprazole (sodium)_AN3 CA
Omeprazole (sodium) perturbation in AN3 CA cell line (Tahoe Therapeutics)
